Organism: Homo sapiens
Source: Harmonizome dataset Carcinogenome Chemical Perturbation Carcinogenicity Signatures
Set type: small molecule perturbation
Association: gene-small molecule perturbation associations by differential expression of gene following small molecule perturbation
Measurement: gene expression by L1000 assay

Increased expression (17):
PPARG ZNF134 ZNF586 ACAA1 ZNF211 TOMM34 CNRIP1 RRS1 CCNA1 GATA3 ZNF329 ZNF304 NOSIP ZNF419 COMP BMP4 RBP4

Decreased expression (6):
- ZDHHC6 (zDHHC palmitoyltransferase 6)
- HMG20B (high mobility group 20B)
- CD44 (CD44 molecule (IN blood group))
- PPP2R3C (protein phosphatase 2 regulatory subunit B''gamma)
- PPP2R5E (protein phosphatase 2 regulatory subunit B'epsilon)
- KDM3A (lysine demethylase 3A)

Gene list: CRCGN017_MCF10A.TP53.M_24H:C18
acrolein 11.44 um perturbation at 24 h in MCF10A.TP53.M (Carcinogenome)
